Organism: Homo sapiens
Source: Harmonizome dataset CMAP Signatures of Differentially Expressed Genes for Small Molecules
Set type: small molecule perturbation
Association: gene-small molecule associations by differential expression of gene following small molecule perturbation
Measurement: gene expression by microarray

Increased expression (99):
ABHD6, ADPRM, ADRA1D, AKR1C1, ALG12, ANKRD26, APOL2, ARIH2, BBS7, BSPRY, BTN3A1, CACNB3, CCNG2, CHRNB1, CITED2, CLCN7, CLUHP3, COL6A1, COX15, CPT1A, CTTN, EN1, EVC, FBLN1, FGFR1,
FLCN, FN1, FZR1, GGA1, GLCE, GLUL, GLYR1, GOSR2, GRB7, GREB1L, H2AC11, HOMER3, HSF1, IGF2BP3, IPPK, IQCE, KCTD20, KDM5A, KIAA1549L, KIF16B, KLHL20, MAP2K3, MAP3K12, MCMBP, MPPE1,
MRNIP, MTMR1, MTUS1, MXD3, MYL4, N4BP1, NAB2, NDE1, NUP62CL, OSMR, PARVB, PBXIP1, PER1, PEX26, PFDN6, PLCD1, POLR1HASP, PPT2, PRR4, RANBP1, RECQL5, RPL10, SAMD9, SAPCD1, SGF29,
SHB, SLC22A4, SLC4A4, SMARCA2, SMPDL3B, SPTBN2, ST3GAL5, ST6GALNAC2, ST6GALNAC4, STC1, STS, SYT1, TBCD, TK2, TLN1, TMEM259, TUBA3C, USF2, WBP2, ZBTB1, ZC3H12A, ZC3H7B, ZNF10, ZNF701

Decreased expression (98):
CRABP1, CDK3, PACS1, SERPINI2, RTL10, AP1G2, OBSCN, PODNL1, DDN, NOL10, CFD, NOL12, MMP2, PGGT1B, MCC, TRIM45, PHEX, SIX3, ZNF671, HSF2BP, USP27X, HOXA6, NECAB3, LOC729164, ARHGEF1,
ODF1, ZNF276, ZNF214, VPS33A, ALPK1, VWA1, LHPP, OLFML2A, SULT4A1, C8orf44, REM1, ZNF76, TNFSF9, ATF7IP2, PLEKHG6, ANP32A-IT1, IFT70A, ATAT1, CHAC1, SAG, MFGE8, CPLANE1, FANCC, C11orf21, CGREF1,
PODXL2, HMOX1, NOL6, TUT1, TRIM25, H2BC11, MON1B, GBP2, GAS2, FLT4, C3AR1, RHOBTB2, EEF2KMT, MED31, GLDC, LGALS9, GPRASP3, GAL3ST4, VASP, CCNP, DNAI4, LRFN3, SAYSD1, SMCP, FAM50B,
AHSP, PMCHL1, WFDC2, ZNF253, ZNF155, CREB5, ACADS, OSBP2, NPHP1, SCNN1B, LINC00597, MMP10, KCNB1, TUBB2B, YOD1, RETN, TMEM212, MELTF, SDC3, KMT5A, NELL2, KRT8P12, NTF3

Gene list: PF-00539758-00-6421
